Organism: Homo sapiens
Source: Enrichr library LINCS L1000 Chem Pert
Set type: genes differentially expressed after treatment with a drug or compound
Resource: https://clue.io/

Up-regulated or higher (12):
- BCAN (brevican)
- DCUN1D4 (defective in cullin neddylation 1 domain containing 4)
- DDX19A (DEAD-box helicase 19A)
- DTNA (dystrobrevin alpha)
- GINS3 (GINS complex subunit 3)
- HAVCR1 (hepatitis A virus cellular receptor 1)
- HEMK1 (HemK methyltransferase 1, mitochondrial release factors N(5)-glutamine)
- PDHX (pyruvate dehydrogenase complex component X)
- PTK2B (protein tyrosine kinase 2 beta)
- RMC1 (regulator of MON1-CCZ1)
- SMNDC1 (survival motor neuron domain containing 1)
- USP22 (ubiquitin specific peptidase 22)

Down-regulated or lower (37):
APMAP APOE ARHGAP22 ARHGAP33 ARHGAP35 ATP5MJ AURKA CDC14B CUL4B DKFZP434A062 DLEC1 EN1 HLA-DRA HTR5A ITPK1 KATNA1 KRT31 LCN2 MMP1 MYO1F NQO2 NUDT2 PAX8 PKLR PPP2R5D
REEP4 RPA1 RREB1 SOX11 TLE6 TNPO2 ZNF783 ZNF787 ZNF79 ZNHIT2 ZNHIT3 ZNHIT6

Gene list: CPC012 PC3 6H-15-delta prostaglandin j2-10.0
